Set: BRD-K77908580_entinostat_A549_24_h_1.11_um
Species: Homo sapiens
Database: Harmonizome dataset LINCS L1000 CMAP Signatures of Differentially Expressed Genes for Small Molecules
Set type: small molecule perturbation
Association: gene-small molecule associations by differential expression of gene following small molecule perturbation
Measurement: gene expression by L1000 assay

Increased expression (31):
- FADS1 (fatty acid desaturase 1)
- ID1 (inhibitor of DNA binding 1)
- CD44 (CD44 molecule (IN blood group))
- GPRC5A (G protein-coupled receptor class C group 5 member A)
- PTGS2 (prostaglandin-endoperoxide synthase 2)
- ADGRG1 (adhesion G protein-coupled receptor G1)
- PLIN2 (perilipin 2)
- SOX4 (SRY-box transcription factor 4)
- ABCC5 (ATP binding cassette subfamily C member 5)
- LGALS3BP (galectin 3 binding protein)
- INHBA (inhibin subunit beta A)
- NR4A1 (nuclear receptor subfamily 4 group A member 1)
- MYO1B (myosin IB)
- MMD (monocyte to macrophage differentiation associated)
- CRIP1 (cysteine rich protein 1)
- C6orf62 (chromosome 6 open reading frame 62)
- 1060P11.3
- CEMIP (cell migration inducing hyaluronidase 1)
- MLF1 (myeloid leukemia factor 1)
- ID3 (inhibitor of DNA binding 3)
- LMCD1 (LIM and cysteine rich domains 1)
- P4HA1 (prolyl 4-hydroxylase subunit alpha 1)
- EIF4B (eukaryotic translation initiation factor 4B)
- IER3 (immediate early response 3)
- PAM (peptidylglycine alpha-amidating monooxygenase)
- ENO2 (enolase 2)
- MT1X (metallothionein 1X)
- SYNGR3 (synaptogyrin 3)
- CLEC2B (C-type lectin domain family 2 member B)
- CRISPLD2 (cysteine rich secretory protein LCCL domain containing 2)
- RCAN1 (regulator of calcineurin 1)

Decreased expression (18):
- ATF5 (activating transcription factor 5)
- CFLAR (CASP8 and FADD like apoptosis regulator)
- COBLL1 (cordon-bleu WH2 repeat protein like 1)
- CSF2RB (colony stimulating factor 2 receptor subunit beta)
- CXCL14 (C-X-C motif chemokine ligand 14)
- DDX3Y (DEAD-box helicase 3 Y-linked)
- EFS (embryonal Fyn-associated substrate)
- EIF1AY (eukaryotic translation initiation factor 1A Y-linked)
- HLA-DQA1 (major histocompatibility complex, class II, DQ alpha 1)
- HLA-DQB1 (major histocompatibility complex, class II, DQ beta 1)
- JADE2 (jade family PHD finger 2)
- LTF (lactotransferrin)
- PITX1 (paired like homeodomain 1)
- PTPRC (protein tyrosine phosphatase receptor type C)
- RARRES2 (retinoic acid receptor responder 2)
- SETBP1 (SET binding protein 1)
- TP53 (tumor protein p53)
- ZDHHC6 (zDHHC palmitoyltransferase 6)
